Gene list: RIPK2 knockdown 96h MCF7
Species: Homo sapiens
Database: Enrichr library L1000 Kinase and GPCR Perturbations
Set type: genes differentially expressed after knockdown, knockout, mutation or overexpression of the named gene
Resource: https://clue.io/

Up-regulated or higher (300):
AAGAB, AANAT, ABCB11, ACAP2, ACKR4, ACOX1, ACTR8, ACVR1B, ADAM5, ADAMTS8, ADRA1A, AIRE, AKT2, APBA1, ARHGEF15, ARL2BP, ARMCX4, ATF7, ATG12, ATP2B3, ATP7B, AVPR1A, BAZ1B, BAZ2A, BTNL3,
C1orf21, C3orf36, CACNA1G, CALU, CATR1, CCNT1, CDHR5, CDY1, CENPO, CEP170B, CFAP68, CHCHD3, CHMP1B, CHRNA6, CLCA3P, CMA1, CNTLN, COL14A1, COX4I1, COX5B, CPNE3, CREB3L1, CRX, CRYBG2, DCAF15,
DCC, DDA1, DGCR8, DGUOK, DIAPH2-AS1, DKFZP434C153, DNAH6, DOK2, DPYSL4, DUSP8, DUX4L8, DYNC1LI2, E2F4, EEA1, EEF2, EGOT, ELK1, ESRRA, ETV3, EYA3, FEM1B, FEZF2, FMO6P, FOXN1, FSCN2,
GAB1, GABRG3, GARNL3, GLB1L, GNPDA1, GNRH1, GPATCH4, GPR85, GRIA1, GRM5, GRM7, GSK3A, GSTCD, GSTK1, GTF3C5, GUCY1A2, GYPE, H2BC13, H2BC14, H2BC3, H3C1, H3C11, H4C2, H4C6, HCRT,
HDAC6, HES2, HEXA-AS1, HEYL, HNF4A, HRH4, HTR7, IKZF2, IL12B, IL19, IL23A, IMPG1, INO80B, ITGB1, ITPKA, ITPKC, JMJD6, KANSL3, KCNC2, KCNE2, KCNG1, KCNJ13, KCNQ3, KIF25-AS1, KIR3DS1,
KNL1, KRAS, KRTAP5-9, KXD1, LATS1, LCOR, LETM1, LOC100129648, LOC100294145, LOC644450, LOC79015, LPAL2, LPCAT3, LSS, LUZP1, LYPLA2, LYPLA2P1, M6PR, MAGOH2P, MAP3K13, MARK1, MCF2L2, MED25, MEP1B, MFNG,
MIF, MLF2, MR1, MROH9, MRPS18C, MT1G, MTMR7, MTNR1B, MUC6, NAG18, NDUFAF5, NECTIN1, NEU2, NF2, NHLH2, NOP14-AS1, NOS3, NPHP1, NPLOC4, NPVF, NR2C2, NR2F6, NUCB1, OBP2A, OCLM,
OCRL, ONECUT1, OR1G1, OR3A1, OR7E24, OSBPL7, PAK2, PBOV1, PCBP2, PCDHA2, PCDHB17P, PCDHGA11, PDC, PDCD2, PDE12, PDE6H, PDPR, PDZD7, PHF8, PKD2L2, PLA2R1, PLAAT2, POU6F2, PPARA, PPEF2,
PPIB, PPP2R3A, PPP4R1, PPP4R3B, PPP4R4, PPP5C, PQBP1, PRLR, PRO2012, PSD4, PSMB7, PTPRB, PTPRJ, RAB14, RAB40A, RAB7A, RARB, RASSF8, RBMX2, REL, RENBP, RGS14, RIMS3, RNASEH2B, RNPEPL1,
RPL12, RPL13, RPL13A, RPL22, RPL31, RPL4, SAA3P, SCAI, SCN8A, SDC1, SDHB, SEC14L1, SEMA3D, SEMA6D, SETDB1, SFMBT1, SH3BP1, SH3PXD2A, SIGLEC8, SLC19A4P, SLC22A14, SLC30A5, SLC4A10, SLC6A6, SLC9A3,
SLC9A5, SMARCD1, SNRNP27, SPATA1, SPR, ST8SIA3, STAB2, STEEP1, STIM1, STRN, SZRD1, TBKBP1, TEF, TEX11, TEX13A, THAP9, TLL1, TLL2, TM9SF3, TNFRSF13B, TNK1, TPT1, UBA52, USP53, UTY,
VDAC1, VHL, VPS33A, XYLB, ZBTB33, ZBTB6, ZFHX2, ZFPL1, ZKSCAN8, ZNF155, ZNF197, ZNF208, ZNF385D, ZNF460, ZNF484, ZNF613, ZNF675, ZNF692, ZNF770, ZNF780B, ZNF79, ZNF80, ZNF814, ZNF835, ZSCAN32

Down-regulated or lower (300):
ALX4, TMEM156, LOC100287483, OCM2, ZKSCAN3, DNAH17, ZNF45, EFR3B, GATA4, OR52A1, GLRA1, RGR, KIAA0087, TSNAXIP1, PPIC, AVPR2, MPL, SIK1, PPIA, LOC730227, MYO7B, PRAMEF12, NSUN3, RBM34, PDE11A,
PCNX2, GRK4, MTNR1A, PCDHB1, SLC5A4, KLHL25, OR12D2, FZD8, ZNF778, BMP8A, LCMT2, TRIP11, TLX1, INSL4, PSORS1C1, RNGTT, TAB1, GP6, SNX6, HCFC2, C5AR2, CCDC70, SHCBP1L, CETN1, B4GALT7,
RNF216, KRT85, RAB8A, LHCGR, CTAGE11P, LOC100507284, ZSCAN12, MKRN7P, RAVER2, TERT, CACNA1I, TUBG2, PCDHGA9, LIG3, GVINP1, RAB11FIP3, ADAM20, RBM26, KCNK7, SP4, ITSN2, KIF25, TFIP11, KIF26B, SERBP1,
ADGRE3, BTNL2, DDX4, NPBWR2, GOLGA1, GRM8, CCDC33, PDX1, POU4F3, ZKSCAN4, IFNA21, DCLK2, FKRP, MAU2, IGSF9B, ANKMY1, SLC22A13, MYO3A, CST8, OGFOD2, ACKR2, STRN3, MYCNOS, RNF17, TRPC3,
RSPH14, SYDE1, SEC14L4, SNX29, INVS, NF1, TUT4, USP29, UBE3A, MBOAT7, MC2R, FOXJ3, COQ6, KRT84, UBQLN3, MSH3, TMC7, MOS, USP27X, FAM106A, URB1, PLA2G6, FSHR, MORC2, CEP15,
BTG4, ZFP64, SOX1, PRKN, PRDM10, SYNGR4, DNM1, OR10C1, S1PR2, CHRNA2, GRHPR, FBXW10B, ATAD5, OR2J2, KLF12, KLK15, AKAP17A, WRNIP1, ITFG2, CXCR1, GGTLC2, LBX1, KIR2DL1, H2AP, TCP10L3,
SYNGR1, MAGEC3, BET1L, ART1, SPAM1, AMOT, STOML1, KCNE1, CCZ1, IL25, GOLGA6A, RRP8, NR2E3, PHAF1, TXNRD3, MIP, AATF, NKX3-2, TRIM32, IVD, CYLC1, PCDHB6, OR12D3, ESR2, KIAA0319,
C19orf73, ADRB1, MSRB2, DOC2A, OR7C2, TRD, CFAP46, PRPSAP2, SYN3, PIK3C2A, ZC3H7B, RBMXL2, NEUROD2, COX10, PMFBP1, SOX14, VCPIP1, TRMO, DIPK2B, MED14, VN1R1, CPNE6, APEX1, TMA7, CHRNE,
H2AC4, TBC1D29P, RPL35, CCDC40, LILRA5, TMPRSS5, FIS1, TRAPPC9, ARHGAP26, MTMR9, MIER2, IBA57, IBTK, GPR50, ZKSCAN5, PF4V1, LRRC23, CCIN, PRUNE1, NCKIPSD, NEU3, WNT6, MLH3, SPPL2B, MYBPC3,
UBE4A, RPS8, DNAAF8, SIRPB1, PCDHA10, ACSBG1, GCC1, DYM, L2HGDH, SCIN, ADAMTS13, SNX13, RTEL1, GIPR, GPR32, LOC100130741, DOCK5, SSX7, LOC100130354, SCAND1, SCAND2P, GK2, TNP2, TASOR, FAM224A,
EDA, EFCAB6, RRH, PCNX1, BMP10, BCAN, BRF1, RPL8, KCNAB3, IL21, HCRTR2, INE1, H1-1, KRT38, ETV7, CCR4, RBMS2, TACR3, SFI1, LOC400084, GRIP1, CD22, OR7E19P, SMOX, CD28,
TULP2, FOXD2, RPS3A, FGF23, HOXD9, NKX2-5, PHF20, DDR1-DT, COA1, PRPS1L1, TAS2R3, GRIN2D, DBT, GP5, PIWIL2, HYDIN, TTC38, BAIAP2L2, PDHA2, RGSL1, DNAAF5, ZIC4, WNT1, ZNF446, LRRC3
